# Fingolimod (hydrochloride)_C32

Organism: Homo sapiens
Source: Harmonizome dataset Tahoe Therapeutics Tahoe 100M Perturbation Atlas
Set type: drug perturbation
Association: gene-drug perturbation associations by differential expression of gene following drug perturbation
Measurement: gene expression by RNA-seq

Fingolimod (hydrochloride) perturbation in C32 cell line (Tahoe Therapeutics)

Increased expression (100):
- FN1 (fibronectin 1)
- UBR5 (ubiquitin protein ligase E3 component n-recognin 5)
- NAMPT (nicotinamide phosphoribosyltransferase)
- NDRG1 (N-myc downstream regulated 1)
- KMT2E (lysine methyltransferase 2E (inactive))
- KMT2C (lysine methyltransferase 2C)
- PHF21A (PHD finger protein 21A)
- CDC73 (cell division cycle 73)
- RBPJ (recombination signal binding protein for immunoglobulin kappa J region)
- PTPN12 (protein tyrosine phosphatase non-receptor type 12)
- ERO1A (endoplasmic reticulum oxidoreductase 1 alpha)
- EGLN1 (egl-9 family hypoxia inducible factor 1)
- CD109 (CD109 molecule)
- ESYT2 (extended synaptotagmin 2)
- COPA (coat protein complex I subunit alpha)
- P4HA1 (prolyl 4-hydroxylase subunit alpha 1)
- MKLN1 (muskelin 1)
- APP (amyloid beta precursor protein)
- NUP58 (nucleoporin 58)
- HSP90AB1 (heat shock protein 90 alpha family class B member 1)
- HELZ (helicase with zinc finger)
- PPFIBP1 (PPFIB scaffold protein 1)
- SRPK2 (SRSF protein kinase 2)
- SLC2A3 (solute carrier family 2 member 3)
- RNF145 (ring finger protein 145)
- ZNF292 (zinc finger protein 292)
- PRELID2 (PRELI domain containing 2)
- SPAG9 (sperm associated antigen 9)
- TMEM178B (transmembrane protein 178B)
- UBE2H (ubiquitin conjugating enzyme E2 H)
- PITPNC1 (phosphatidylinositol transfer protein cytoplasmic 1)
- NBAS (NBAS subunit of NRZ tethering complex)
- DSCAM (DS cell adhesion molecule)
- CABIN1 (calcineurin binding protein 1)
- RBM33 (RNA binding motif protein 33)
- VMP1 (vacuole membrane protein 1)
- FNDC3B (fibronectin type III domain containing 3B)
- CTNNA1 (catenin alpha 1)
- LEF1 (lymphoid enhancer binding factor 1)
- SETD5 (SET domain containing 5)
- AHR (aryl hydrocarbon receptor)
- GAPDH (glyceraldehyde-3-phosphate dehydrogenase)
- PABPC1 (poly(A) binding protein cytoplasmic 1)
- ICAM1 (intercellular adhesion molecule 1)
- TANC2 (tetratricopeptide repeat, ankyrin repeat and coiled-coil containing 2)
- A2M (alpha-2-macroglobulin)
- PDK3 (pyruvate dehydrogenase kinase 3)
- CHSY1 (chondroitin sulfate synthase 1)
- PRKRIP1 (PRKR interacting protein 1)
- EPS8 (EGFR pathway substrate 8, signaling adaptor)
- TPD52 (tumor protein D52)
- MRTFA (myocardin related transcription factor A)
- NEDD4L (NEDD4 like E3 ubiquitin protein ligase)
- CCNL1 (cyclin L1)
- CENPF (centromere protein F)
- HIVEP2 (HIVEP zinc finger 2)
- PPME1 (protein phosphatase methylesterase 1)
- POM121C (POM121 transmembrane nucleoporin C)
- TBL1XR1 (TBL1X/Y related 1)
- TPR (translocated promoter region, nuclear basket protein)
- INSIG2 (insulin induced gene 2)
- FMNL2 (formin like 2)
- GOLGA4 (golgin A4)
- ZC3H11A (zinc finger CCCH-type containing 11A)
- HIF1A (hypoxia inducible factor 1 subunit alpha)
- PAFAH1B1 (platelet activating factor acetylhydrolase 1b regulatory subunit 1)
- FYN (FYN proto-oncogene, Src family tyrosine kinase)
- FBXO7 (F-box protein 7)
- UHMK1 (U2AF homology motif kinase 1)
- PAN3 (poly(A) specific ribonuclease subunit PAN3)
- BABAM2 (BRISC and BRCA1 A complex member 2)
- MDM2 (MDM2 proto-oncogene)
- LUC7L2 (LUC7 like 2, pre-mRNA splicing factor)
- MMAB (metabolism of cobalamin associated B)
- APLP2 (amyloid beta precursor like protein 2)
- PLA2G4A (phospholipase A2 group IVA)
- POTEF (POTE ankyrin domain family member F)
- SMG1 (SMG1 nonsense mediated mRNA decay associated PI3K related kinase)
- PPP1R12B (protein phosphatase 1 regulatory subunit 12B)
- TNPO3 (transportin 3)
- PI15 (peptidase inhibitor 15)
- CAMSAP2 (calmodulin regulated spectrin associated protein family member 2)
- BPNT2 (3'(2'), 5'-bisphosphate nucleotidase 2)
- MCL1 (MCL1 apoptosis regulator, BCL2 family member)
- ANO6 (anoctamin 6)
- UBA6 (ubiquitin like modifier activating enzyme 6)
- FOS (Fos proto-oncogene, AP-1 transcription factor subunit)
- XPO1 (exportin 1)
- NUCKS1 (nuclear casein kinase and cyclin dependent kinase substrate 1)
- ZNF654 (zinc finger protein 654)
- BIRC2 (baculoviral IAP repeat containing 2)
- SERPINA3 (serpin family A member 3)
- PNPLA8 (patatin like domain 8, phospholipase A2)
- SEC24A (SEC24 homolog A, COPII component)
- TENT5A (terminal nucleotidyltransferase 5A)
- DOCK7 (dedicator of cytokinesis 7)
- SPTBN1 (spectrin beta, non-erythrocytic 1)
- RLF (RLF zinc finger)
- USP37 (ubiquitin specific peptidase 37)
- ARID2 (AT-rich interaction domain 2)

Decreased expression (100):
- VIM (vimentin)
- IGFBP5 (insulin like growth factor binding protein 5)
- SCD (stearoyl-CoA desaturase)
- MAGI2 (membrane associated guanylate kinase, WW and PDZ domain containing 2)
- HSPA5 (heat shock protein family A (Hsp70) member 5)
- HSP90B1 (heat shock protein 90 beta family member 1)
- HLA-B (major histocompatibility complex, class I, B)
- FRMD4A (FERM domain containing 4A)
- TMSB10 (thymosin beta 10)
- IFI16 (interferon gamma inducible protein 16)
- ACTG1 (actin gamma 1)
- RPS8 (ribosomal protein S8)
- PTMA (prothymosin alpha)
- RPLP1 (ribosomal protein lateral stalk subunit P1)
- IMMP2L (inner mitochondrial membrane peptidase subunit 2)
- TPT1 (tumor protein, translationally-controlled 1)
- MDGA2 (MAM domain containing glycosylphosphatidylinositol anchor 2)
- IER3 (immediate early response 3)
- TIMP3 (TIMP metallopeptidase inhibitor 3)
- AHNAK (AHNAK nucleoprotein)
- EHBP1 (EH domain binding protein 1)
- HMGA2 (high mobility group AT-hook 2)
- NPC1 (NPC intracellular cholesterol transporter 1)
- PTCHD4 (patched domain containing 4)
- RPL37A (ribosomal protein L37a)
- ADAM19 (ADAM metallopeptidase domain 19)
- SNTB1 (syntrophin beta 1)
- DDX17 (DEAD-box helicase 17)
- TMTC2 (transmembrane O-mannosyltransferase targeting cadherins 2)
- RPL9 (ribosomal protein L9)
- RPL23 (ribosomal protein L23)
- TMEM158 (transmembrane protein 158)
- FRMD5 (FERM domain containing 5)
- COL19A1 (collagen type XIX alpha 1 chain)
- RRBP1 (ribosome binding protein 1)
- MMP16 (matrix metallopeptidase 16)
- NAV3 (neuron navigator 3)
- GSN (gelsolin)
- TRIM2 (tripartite motif containing 2)
- RPS12 (ribosomal protein S12)
- MFSD12 (major facilitator superfamily domain containing 12)
- LMNA (lamin A/C)
- MARCKS (myristoylated alanine rich protein kinase C substrate)
- EXT1 (exostosin glycosyltransferase 1)
- NLGN1 (neuroligin 1)
- S100A6 (S100 calcium binding protein A6)
- RPS6 (ribosomal protein S6)
- CALU (calumenin)
- CAVIN1 (caveolae associated protein 1)
- CUX1 (cut like homeobox 1)
- RPL19 (ribosomal protein L19)
- TMEM123 (transmembrane protein 123)
- RPS19 (ribosomal protein S19)
- ZC3HAV1 (zinc finger CCCH-type containing, antiviral 1)
- MAML3 (mastermind like transcriptional coactivator 3)
- RPL26 (ribosomal protein L26)
- BRAF (B-Raf proto-oncogene, serine/threonine kinase)
- RPS3 (ribosomal protein S3)
- SEMA3A (semaphorin 3A)
- HLA-A (major histocompatibility complex, class I, A)
- RPL34 (ribosomal protein L34)
- RPL35A (ribosomal protein L35a)
- S100A10 (S100 calcium binding protein A10)
- GNAS (GNAS complex locus)
- ITPR1 (inositol 1,4,5-trisphosphate receptor type 1)
- CDK14 (cyclin dependent kinase 14)
- CALM1 (calmodulin 1)
- NRCAM (neuronal cell adhesion molecule)
- ETV6 (ETS variant transcription factor 6)
- MACROD2 (mono-ADP ribosylhydrolase 2)
- RPL36 (ribosomal protein L36)
- KCNQ5 (potassium voltage-gated channel subfamily Q member 5)
- CCND1 (cyclin D1)
- VGF (VGF nerve growth factor inducible)
- IFI6 (interferon alpha inducible protein 6)
- FUS (FUS DNA/RNA binding protein)
- VDAC1 (voltage dependent anion channel 1)
- RUNX1 (RUNX family transcription factor 1)
- NPR2 (natriuretic peptide receptor 2)
- ZNF704 (zinc finger protein 704)
- DCBLD2 (discoidin, CUB and LCCL domain containing 2)
- CALR (calreticulin)
- LARGE1 (LARGE xylosyl- and glucuronyltransferase 1)
- IFITM3 (interferon induced transmembrane protein 3)
- SLC38A1 (solute carrier family 38 member 1)
- SEMA5A (semaphorin 5A)
- RPL31 (ribosomal protein L31)
- SLC25A36 (solute carrier family 25 member 36)
- ITGBL1 (integrin subunit beta like 1)
- ATRX (ATRX chromatin remodeler)
- NPAS2 (neuronal PAS domain protein 2)
- RPS20 (ribosomal protein S20)
- JAZF1 (JAZF zinc finger 1)
- AKAP12 (A-kinase anchoring protein 12)
- SUPT3H (SPT3 homolog, SAGA and STAGA complex component)
- RPS27 (ribosomal protein S27)
- INSIG1 (insulin induced gene 1)
- LYST (lysosomal trafficking regulator)
- S100A9 (S100 calcium binding protein A9)
- HS3ST3A1 (heparan sulfate-glucosamine 3-sulfotransferase 3A1)
